Organism: Mus musculus
Source: Enrichr library Gene Perturbations from GEO
Set type: genes differentially expressed after knockdown, knockout, mutation or overexpression of the named gene
Resource: http://www.ncbi.nlm.nih.gov/geo/

Up-regulated or higher (361):
Acaa1a, Actb, Actg1, Actr3, Acvr2b, Agap2, Ahcyl1, Ammecr1l, Ap3d1, Apba2, Aqp4, Arf4, Arf5, Arl1, Arpc2, Atp1a2, Atp5c1-ps, Atp5f1a, Atp5f1c, Atp5if1, Atp5mj, Atp5po, Atp6v1a, Atp6v1b2, Atp6v1d,
Atp6v1g1, Atxn2, B4galt6, Basp1, BC004004, Bdnf, Becn1, Bpnt2, Brd4, Btf3, Cacng2, Cadm1, Calb2, Cbx6, Ccni, Cct4, Cd47, Cd81, Cdc42se2, Cdh13, Cdh2, Celf4, Chtop, Clcn3, Clcn4,
Cmip, Cntn1, Comt, Cops6, Cops9, Cox17, Cox6c, Cox7a2l, Cpe, Csde1, Csnk1e, Ctnnd2, Cyfip2, Dbi, Ddx3x, Dio2, Dlg1, Dlgap4, Dnaaf10, Dnaja1, Dnajb2, Dnajc8, Dpcd, Dstn, Dusp1,
Dusp8, Dync1h1, Dynlrb1, Dynlt1a, Egr1, Eif2s3x, Eif3k, Eif4a2, Elavl2, Elavl3, Elavl4, Etv1, Fabp7, Fbxw7, Fkbp2, Fscn1, Rufy3, Gabbr1, Gabrb1, Gad1, Gap43, Glg1, Glo1, Glrx3, Gm10221,
Gm11353, Gm11847, Gm15772, GM19558, GM20341, Gm6570, Gnb1, Gpd2, Gpi1, Gpm6b, Gpr37l1, Gria1, Gria2, H2az1, H2az2, H3f3b, Hba-a1, Hbb-b1, Hbb-b2, Hdac5, Hipk2, Hk1, Hmgn1, Hopx, Hpf1,
Hsp90b1, Hspa5, Hspa8, Hspd1, Hspe1, Hypk, Id2, Id4, Igf1r, Igfbp2, Ilrun, Impact, Ing1, Itm2b, Itpk1, Jph3, Jpt1, Jund, Kcna1, Kcnma1, Kctd12, Kif5b, Klf10, Klf7, Klf9,
Ldb2, Lmo4, LOC674800, Lrrc58, Ly6h, Mapt, Marchf6, Marcks, Mark2, Matr3, Mcrip1, Mdh2, Med1, Mef2c, Mef2d, Morf4l1, Mpc2, Mrfap1, Mrpl18, Mt1, Mt2, Mtpn, Mxd4, Myt1l, Naca,
Napb, Nckap1, Ndfip1, Ndufa13, Ndufa5, Ndufa9, Ndufb11, Ndufb3, Ndufb5, Ndufb7, Ndufb9, Ndufs2, Neurod2, Nfib, Nfix, Nherf1, Nisch, Npm1, Nr4a1, Nrip1, Nrsn1, Nucleolin, Ogdh, Pabpc1, Pam,
Pcbp1, Pcbp2, Pdcd4, Pdgfa, Pdia3, Peg3, Pfdn2, Phlda1, Pi4ka, Pigt, Pja1, Pkp4, Plk2, Ppp1cb, Ppp1cc, Ppp2r5a, Ppp2r5c, Ppp3ca, Pptc7, Prkacb, Prkar1a, Prkce, Prnp, Psma3, Psma6,
Psma7, Psmc6, Pten, Ptges3, Ptma, Ptp4a1, Ptp4a2, Ptpn1, Ptprd, Ptpro, Pum2, Pura, Qki, Rab18, Rab6a, Rad21, Ramac, Ranbp1, Rbbp7, Rbx1, Rcn2, Rgs7, Rhob, Rnf10, Rnf11,
Rnf167, Rpl10, Rpl10a, Rpl13, Rpl19, Rpl21, Rpl22l1, Rpl23a, Rpl27a, Rpl28, Rpl3, Rpl34, Rpl36, Rpl37, Rpl5, Rpl6, Rpl7, Rpl7a, Rpl8, Rplp0, Rplp1, Rps10, Rps11, Rps15a, Rps16-ps2,
Rps17, Rps18-ps6, Rps19, Rps2, Rps23, Rps24, Rps26, Rps27a, Rps27rt, Rps28, Rps3, Rps3a1, Rps5, Rps6, Rps7, Rpsa-ps10, Rtn4, Satb1, Scamp1, Scd2, Scg2, Scg5, Schip1, Sdhb, Serinc3,
Serpina3n, Serpine2, Slc32a1, Slc35b1, Slc3a2, Smad4, Smarcc1, Smdt1, Snap47, Snap91, Snrk, Snrpd2, Snrpe, Snx3, Sowaha, Sox2, Sprr1b, Sptbn1, Ssrp1, Sumo3, Syp, Syt11, Syt4, Tceal9, Tcf4,
Tenm2, Timm17a, Timm23, Tmed7, Tmem119, Tmem230, Tmsb4x, Tomm7, Tpgs2, Tpp1, Tpt1, Trak1, Tspan7, Ttc3, Ttc33, Tuba1a, Tuba1b, Tuba4a, Tubb3-ps1, Ube2v1, Ubl3, Ubqln2, Uqcrc2, Uqcrh, Usp2,
Vps26b, Vti1b, Wsb2, Xpr1, Ybx1, Zfp106, Zfp148, Zfp322a, Zfr, Zic1, Znrf1

Down-regulated or lower (239):
2900097C17RIK, Aamp, Abcc5, Ache, Acot7, Agrn, AI413582, Akap8l, Alad, Aldoa, Aldoc, Anapc5, Ap2a2, Ap2m1, Apbb1, Apoe, App, Arf1, Arf3, Arglu1, Arhgef25, Arl2bp, Arl6ip1, Arl6ip5, Arpc1a,
Arpc4, Astn1, Atg16l1, Atp1a1, Atp1b3, Atp2a2, Atp5mk, Atp6v0a1, Atp6v0b, Atp6v0c, Atp6v0d1, Atp6v0e2, Atp6v1e1, Bbln, BC094435, Bmyc, Brk1, Hpca, Calm1, Calm3, Capns1, Capza2, Capzb, Ccl27b, Cd99,
Cdk16, Cdk5, Cfl1, Chd4, Chrm1, Ckb, Clu, Cog6, Commd4, Cox5b, Cox7c, Cplx1, Cpne6, Cst3, Cstpp1, Ctsf, Cx3cl1, Dctn1, Dctn2, Dctn3, Dctn6, Dkk3, Dmtn, Dnm1, Dvl1,
Dynll1, Eef1a2, Ehmt2, Eif4g3, Emc10, Eno1b, Eno2, Erdr1x, Ergic3, Fkbp1a, Fkbp8, Fto, Fxyd7, Gaa, Gabrg2, Gapdh, Gatd3a, Get3, Git1, Gm10845, Gnas, Gnb2, Gng3, Gps1, Grin1,
Grina, Gsk3a, Herc1, Igsf8, Itm2c, Bri3, Kcnk1, Kcnq2, Klc2, Krt12, Lamp1, Laptm4a, Ldha, Lin7b, LOC100043921, Ltbp4, Ltk, Ly6c1, Ly6e, Lypla2, Map1lc3b, Mapk14, Mat2a, Meg3, Mela, Micos10,
Mprip, Mrpl4, Mt3, Psap, Napa, Ncdn, Nell2, Ngef, Nicol1, Nipsnap2, Npdc1, Npy, Nrgn, Nsf, Nudt3, Ogt, Otub1, Pabpn1, Pafah1b1, Paqr7, Pcsk1n, Pcyt2, Pde1b, Pdhb, Pfkl,
Pkia, Pkm, Pld3, Plekhb2, Ppia, Ppp3r1, Prepl, Prkar1b, Prkcg, Prmt1, Psd, Psma4, Psmd5, Ptgds, Ptms, Ptov1, Qdpr, Rab11b, Rab4b, Rabac1, Rac1, Rangap1, Rap1gap, Rgs14, Cck,
Rnasek, Rnf112, Rnf208, Rogdi, Rpl41, Rraga, Rsrp1, Rtn1, Rtn3, S100b, Samd4b, Scn1b, Septin5, Septin7, Serpini1, Sez6l, Sf3b5, Sgta, Slc22a17, Slc30a3, Snap25, Snhg11, Sod1, Spock1, Sptan1,
Sptbn2, Sqstm1, Srm, Srsf2, Sst, St6galnac6, Strap, Stx1a, Sult4a1, Syn2, Syt1, Tagln3, Tef, Thra, Thumpd1, Thy1, Tmed9, Tmem223, Tmem234, Tmem250, Tmsb10, Tomm34, Tpi1, Trim28, Trim37,
Tuba1c, Tubb4a, Ubb, Uchl1, Uqcrb, Uqcrc1, Vsnl1, Ypel3, Ywhah, Ywhaz, Zfp239, Zfp644, Zwint

Gene list: Ache OE mouse GSE937 sample 268
Study: GSE937
